Organism: Homo sapiens
Source: Enrichr library LINCS L1000 Chem Pert
Set type: genes differentially expressed after treatment with a drug or compound
Resource: https://clue.io/

Up-regulated or higher (38):
- MBNL2 (muscleblind like splicing regulator 2)
- ELK3 (ETS transcription factor ELK3)
- MSMO1 (methylsterol monooxygenase 1)
- ABHD6 (abhydrolase domain containing 6, acylglycerol lipase)
- TES (testin LIM domain protein)
- IDI1 (isopentenyl-diphosphate delta isomerase 1)
- BHLHE40 (basic helix-loop-helix family member e40)
- PTGER3 (prostaglandin E receptor 3)
- CAV1 (caveolin 1)
- VEGFA (vascular endothelial growth factor A)
- PDLIM5 (PDZ and LIM domain 5)
- LDLR (low density lipoprotein receptor)
- SNHG32 (small nucleolar RNA host gene 32)
- IFIT1 (interferon induced protein with tetratricopeptide repeats 1)
- FADS2 (fatty acid desaturase 2)
- TSC22D3 (TSC22 domain family member 3)
- TNFAIP3 (TNF alpha induced protein 3)
- ARID5B (AT-rich interaction domain 5B)
- CPS1 (carbamoyl-phosphate synthase 1)
- HMGB2 (high mobility group box 2)
- POU4F1 (POU class 4 homeobox 1)
- HAL (histidine ammonia-lyase)
- FOLR1 (folate receptor alpha)
- TMEM135 (transmembrane protein 135)
- PRKCH (protein kinase C eta)
- TSPAN13 (tetraspanin 13)
- TSPAN5 (tetraspanin 5)
- NEAT1 (nuclear paraspeckle assembly transcript 1)
- CD81 (CD81 molecule)
- BASP1 (brain abundant membrane attached signal protein 1)
- ITM2A (integral membrane protein 2A)
- CCNG2 (cyclin G2)
- TSPAN4 (tetraspanin 4)
- GRB7 (growth factor receptor bound protein 7)
- OSBPL8 (oxysterol binding protein like 8)
- WASHC4 (WASH complex subunit 4)
- CDKN1B (cyclin dependent kinase inhibitor 1B)
- GARRE1 (granule associated Rac and RHOG effector 1)

Down-regulated or lower (33):
ALOX5, CADM1, CASP10, CCN3, CCND1, CCNE2, CDC25A, CEACAM6, CRISP3, CSGALNACT1, DPYSL2, DPYSL3, ECM1, HES1, ID1, JADE2, KAZN, LCN2, MAT2A, NPTX2, PFKFB3, PLK2, PLXNB2, PMM2, PPIF,
PPP1R3C, PROM1, PSCA, PTGS2, S100A12, TCN1, ZBTB18, ZMIZ1

Set: LJP006 SKBR3 3H-GDC-0941-10
